Genes Changed In Mural Cells Of R6/2 Vs WT PMID32681824
Mus musculus, Enrichr library HDSigDB Mouse 2021

Study: PMID:32681824
Set type: gene signatures collected for Huntington's disease research
Resource: https://www.hdinhd.org/

Genes (256):
Abca1, Ablim1, Abr, Acss3, Adam12, Adamts15, Adap2, Adcy5, Adgrb3, Agmo, Ahcyl2, Alcam, Ano4, Apbb2, Apc, Apod, App, Arhgap10, Arhgap42, Arhgef17, Arid5b, Arl15, Arnt2, Arpp19, Arpp21,
Atad2b, Atp13a5, Atp1a2, Atp1b1, Atp2b1, Atrx, Auts2, Bcl11b, Bclaf1, Bicc1, Bmp6, Braf, Brinp1, Cacna1c, Cacnb2, Cadm2, Cald1, Calm1, Celf1, Cemip, Cfhr4, Chd2, Chrm3, Ckb, Cmss1,
Cobll1, Cpeb3, Cped1, Crebbp, Crim1, Crtc3, Csmd3, Csnk1a1, Cspg4, Cst3, Ctdspl, Cthrc1, Ctnna2, Daam2, Dapk1, Dennd2a, Dgkb, Dhx36, Dip2c, Dlc1, Dlg2, Dmd, Dock5, Dock6, Dpysl2,
Dst, Ebf1, Edil3, Efna5, Enpp2, Epas1, Epb41l2, Erc2, Ext1, Eya1, Fam193a, Farp1, Fbxl7, Fcho2, Fhit, Fkbp5, Flrt2, Foxp1, Foxp2, Fry, Galnt17, Gatad2b, Gnas, Gpatch8, Gpc6,
Gpm6a, Gpm6b, Grid2, Grm3, Grm5, Grm7, Gucy1a2, Gucy1b1, Hnrnpr, Hspa8, Igf2r, Igfbp7, Igsf8, Inpp4b, Kansl1, Kcnd2, Kcnk2, Kctd1, Kmt2c, Lama2, Lamc1, Laptm4a, Ldb2, Lims1, Lpar1,
Lrig1, Lrmda, Lrp1b, Lsamp, Macf1, Magi2, Mast4, Mbd5, Mdga2, Mertk, Mgat4c, Mical3, Mitf, Mllt10, Mprip, Msi2, mt-Atp6, mt-Co2, mt-Co3, mt-Cytb, mt-Nd2, mt-Nd4, Mtcl1, Mycbp2, Myh9,
Naaladl2, Nav3, Nbea, Nckap1, Ncoa1, Nfat5, Nfia, Nkain2, Notch3, Nrg1, Nrxn1, P2ry14, Pam, Pard3, Pard3b, Pawr, Pbx1, Pcca, Pcdh7, Pcdh9, Pcm1, Pcp4, Pde10a, Pde3a, Pde4d,
Pde8b, Pdgfd, Pdgfra, Pdgfrb, Pdzd2, Pdzrn3, Penk, Phactr1, Pid1, Pip5k1b, Pitpnc1, Pitpnm2, Pla2g4a, Plcb4, Plcl1, Plekhg3, Plpp3, Plxdc2, Ppp2r3a, Ppp3ca, Prkca, Pten, Ptgds, Ptn, Ptprd,
Ptprk, Rab2a, Ralyl, Ranbp3l, Rapgef5, Rbfox2, Rgs6, Rgs7bp, Rnf169, Robo1, Rock1, Rtn3, Sdc2, Sdk1, Sema5a, Sesn3, Setbp1, Sgcd, Sgcz, Sgip1, Sik1, Sipa1l1, Slc12a2, Slc1a3, Slc24a3,
Slc38a2, Slc4a10, Slc7a11, Slco3a1, Smarca2, Sned1, Sox5, Sparc, Spock3, Ssh2, Stk39, Tbc1d1, Tenm2, Tenm3, Tns1, Tpk1, Tpm1, Trpc3, Trpm3, Tshz2, Ttc28, Ttr, Ube2e2, Ust, Utrn,
Vps13b, Wls, Zbtb16, Zeb2, Zfhx4, Zmynd8
